Silenced gene: SLC44A1
Species: Homo sapiens
Database: CM4AI KOLF21J CRISPRi Gene Perturbation Atlas, Harmonizome

Up-regulated genes (239):
SEPTIN14 NOTCH2NLB ABCC11 FOXP4 AKAP1 SDR16C5 EOMES DEFB131B INHBE ZRANB3 AURKB CCDC78 TCN1 VCX3A XCL2 TRIM29 ZNF835 RNF224 PTK6 KCNE2 C19orf38 EPO UQCC5 UCN MCTS2
SIRPG NSD1 PCBP1 SLC14A1 INO80B CLCNKB GC ANKS4B MLIP CTRB1 C20orf144 CLEC4C GSTM5 IHO1 C1orf162 CLEC6A CD200R1 MS4A14 SULT2B1 GFRAL SMIM38 TENM4 NWD1 HCRTR1 NEXMIF
PTPN22 RTN4RL1 TNR FAM228A DMBX1 RTL9 FDX1 PVRIG RTP3 CNTN6 KIF19 GP1BB SESTD1 ABCB11 LRRC43 LHX4 MCCD1 IL13RA2 SLC6A11 BHLHE40 CDNF C2orf78 KCNA2 SERPINB10 CYP2A13
ERICH3 IL1R2 UBXN11 ADGRF1 TEAD1 TMEM81 BTC RBBP8NL VTCN1 CYP26B1 TRUB1 ATP1A4 MEAF6 TMEM97 TM4SF1 PRDM13 LGR6 CSDC2 VCX CD300A DUS3L FCER2 FAR1 GMFG ATP6V0D2
EXD2 RHCG GRAP2 FAM181A PPBP CELF6 NPIPB9 MIA COX6B2 ZNF805 PAX3 NMRK2 HTRA4 TRIM73 LEKR1 ISM2 TMEM232 GAL3ST2 ENDOU NPPA FAM177B CCDC150 CCDC175 PCDHB12 RITA1
AQP1 TMPRSS4 LMOD3 WFIKKN2 ATAD5 CARD18 CD300LB MEN1 SCN2B GPR26 CCDC7 KRT15 ZNF704 CLNK GNAT2 SBK3 LEP ALOX15B LAIR2 UNC80 CPB2 FOSL2 DNAI3 PRR36 DRC7
GK3 APLN TM7SF3 SNX3 FCN3 TMEM196 ITGA2B CYB561D1 COPS7A LMBR1 XCR1 MMP16 SLC10A6 MUC16 ROBO4 LFNG TRIM25 UTS2R INSL6 PDCD1 NFE2 FCMR RTEL1 TEKT1 COPS2
CCDC87 EPHX4 PTGER1 TPTE2 NPIPB8 KLK15 CHP2 RIMBP2 LIPJ PCDHGB4 SLC22A8 ASTL BRINP2 BLK NPHS1 SLC2A2 BIRC7 LOC124905976 SAMD11 SPMIP9 HTR6 PLPP4 LRFN1 AQP6 CLDN14
OVOL1 FABP4 ZNF436 CDSN EDN1 TNIP3 PUM2 FAM153A LPO LRRC55 CCL27 MYH15 ZNF365 CRB1 RPN1 JSRP1 MMP3 SUMF2 SNAPC2 EPHB3 RNF115 CYP4F12 GPR101 SPATA6L DLK1
ZACN PDCD1LG2 ERVW-1 LOC730098 PKP1 NUTM2B NGB C17orf113 SLC10A4 NLRP14 MON1B UPB1 SLC6A3 CALHM5
